Organism: Mus musculus
Source: Enrichr library HDSigDB Mouse 2021
Set type: gene signatures collected for Huntington's disease research
Resource: https://www.hdinhd.org/

Genes (1632):
Aars2, Aatk, Abca2, Abca7, Abcb8, Abcd4, Abcg4, Abhd13, Abhd3, Abi2, Abl1, Abl2, Abr, Acadm, Acadvl, Acat2, Acot1, Acot7, Acp1, Acp6, Acsl6, Actr10, Acvr1, Acvr1c, Acy3,
Adam12, Adam15, Adam23, Adam33, Adamts1, Adamts2, Adarb1, Adck5, Adcy2, Adcy7, Adgrg2, Adgrg6, Adgrl2, Adgrl4, Adora2a, Adprh, Afmid, Agfg2, Agmat, Ahcyl1, Aif1, Aifm3, Aim2, Aip, Ak8,
Akap10, Akap11, Akap5, Akr1a1, Akt1, Aldh3a2, Alox12b, Alox5ap, Aloxe3, Amigo1, Anapc2, Anapc5, Angptl2, Ankk1, Ankrd24, Ankrd27, Ankrd29, Ankrd63, Anln, Ano3, Anp32b, Anp32e, Antkmt, Anxa5, Ap1g2,
Ap1s1, Ap5m1, Apbb1ip, Apc, Apod, Apold1, Aqp1, Arc, Arf3, Arg2, Arhgap23, Arhgap42, Arhgap5, Arhgdia, Arhgdig, Arhgef1, Arhgef10, Arhgef17, Arhgef9, Arl10, Arl5b, Arl6ip5, Armc1, Armcx2, Arnt,
Arpp19, Arpp21, Arr3, Arrdc1, Arrdc3, Arsa, Arsb, Arsg, Asap1, Ascc2, Ash1l, Ash2l, Asl, Asrgl1, Astn2, Atad2b, Atat1, Atf6, Atg16l2, Atg2a, Atg9b, Atl2, Atp10d, Atp11a, Atp13a1,
Atp13a2, Atp1a1, Atp1b1, Atp1b2, Atp2a2, Atp2b1, Atp2b2, Atp6v0e2, Atp8b2, Atp9a, Atxn2l, Atxn7l3b, Aup1, Avpi1, B2m, B3galt1, B3gat1, B4galt1, Baalc, Bace2, Bag6, Batf3, Bean1, Begain, Bex1,
Bhlhe22, Bhlhe41, Bicra, Bin2, Birc6, Bloc1s3, Bmpr1a, Bnip2, Bnip5, Braf, Brf1, Brk1, Brwd1, Btbd8, Bub3, Bzw1, C1qa, C1qb, C1qc, C1qtnf1, C2, C2cd4c, C3ar1, Cacna2d3, Cacnb4,
Cacng3, Calcoco1, Calm1, Calu, Camk2a, Camk2b, Camk2n1, Camk4, Camkk2, Camsap3, Camta1, Cap1, Capn3, Capn5, Capns1, Card19, Carhsp1, Carmil3, Cars2, Caskin2, Catip, Cbr1, Cbx3, Cbx4, Cbx5,
Cbx7, Cbx8, Cc2d1a, Ccdc106, Ccdc107, Ccdc124, Ccdc127, Ccdc134, Ccdc22, Ccdc3, Ccdc71, Ccdc73, Cckbr, Ccng1, Ccnl2, Ccnyl1, Ccp110, Cd37, Cd4, Cd81, Cd82, Cd93, Cdc23, Cdc27, Cdc42bpb,
Cdc42ep3, Cdc42se2, Cdh20, Cdk10, Cdk16, Cdk17, Cdk18, Cdk19, Cdk5r1, Cdk7, Cds1, Celf2, Cenpb, Cenpt, Cenpv, Cep131, Cep250, Cep76, Cerox1, Cfap206, Cfap410, Cfb, Cga, Cgn, Chd3,
Chd4, Chdh, Chgb, Chl1, Chn1, Chrm3, Chrm4, Chrna10, Chrnb1, Chst1, Chst11, Chst4, Chuk, Ciart, Cib2, Cilk1, Cited2, Clasrp, Clcn1, Clcn7, Cldn12, Cldn14, Cldn2, Clec11a, Clec18a,
Clic3, Clpb, Clptm1l, Cltc, Cmpk2, Cmtm3, Cnga2, Cnksr2, Cnnm3, Cnot6l, Cntn6, Cntnap3, Cntnap4, Cog1, Col11a1, Col12a1, Col16a1, Col20a1, Col2a1, Col4a2, Col5a3, Col6a2, Colgalt1, Commd7, Cope,
Cops7b, Coq10b, Coq6, Coro1b, Coro7, Cox14, Cox4i1, Cox6a1, Cox6b1, Cplane2, Cplx1, Cplx2, Cplx3, Cpne5, Cpne9, Cpox, Cpt1c, Crabp2, Cracd, Cracdl, Crebzf, Crhbp, Crip2, Crocc, Cry2,
Crybb1, Crybb3, Csf1r, Csf2ra, Csnk1g3, Ctbp1, Ctdspl2, Ctnna1, Ctnnd1, Ctsf, Ctss, Ctxn1, Ctxn2, Cuedc1, Cul3, Cux1, Cx3cl1, Cx3cr1, Cxadr, Cyb5b, Cyp27a1, Cyth1, Czib, Dab1, Daglb,
Dancr, Dazap1, Dcaf10, Dcbld2, Dclk1, Dclk2, Dcps, Dcst1, Dctn1, Dda1, Ddc, Ddi2, Ddit4l, Ddrgk1, Ddx19b, Ddx5, Dek, Dennd1a, Dennd5b, Desi1, Dgat2l6, Dgka, Dgkb, Dgkz, Dhcr24,
Dhcr7, Dhrs1, Dhrs3, Dhx57, Diaph2, Dio2, Diras2, Dixdc1, Dkkl1, Dlgap1, Dmap1, Dmwd, Dnajc21, Dnajc5, Dock6, Dock9, Dok7, Dpp10, Dpy19l1, Dpyd, Dpysl3, Dpysl4, Drc3, Drd1, Drd2,
Dsel, Dtx3, Dus2, Dus3l, Dusp1, Dusp14, Dusp15, Dusp18, Dusp7, Dvl1, Dync1i2, Dync2h1, Dzank1, Dzip1, E2f2, Ebf4, Ebpl, Ech1, Echdc2, Eci3, Ecrg4, Eda2r, Ednrb, Eef1a1, Eef1d,
Eef2, Eefsec, Efhd2, Efnb2, Egr1, Egr2, Ehbp1l1, Ehmt2, Eid2, Eif4e2, Eif5a2, Eif6, Elavl1, Elavl3, Elmo2, Elovl4, Emc7, Emc9, Emid1, Emilin2, Eml1, Enc1, Endou, Enkur, Eno2,
Enpp6, Epb41l5, Ephx1, Erbin, Erc2, Ercc2, Erf, Ergic3, Esrrg, Etnk2, Etv3, Evi2a, Evi5l, Ewsr1, Exd2, Exoc7, Exosc10, Exosc4, F5, Fa2h, Fads1, Fah, Fahd2a, Fam110b, Fam124a,
Fam168b, Fam171a2, Fam171b, Fam219b, Fam43a, Fam53a, Fam81a, Fancg, Farp1, Farp2, Fat3, Fbf1, Fbl, Fbln5, Fbxl6, Fbxo33, Fbxo41, Fbxo44, Fbxw7, Fbxw9, Fdft1, Fermt2, Fez2, Fgf1, Fgf10,
Fgf12, Fgf3, Fgf9, Fibp, Fkbp14, Flii, Flot1, Flot2, Fmn1, Fmo1, Fnbp1, Fndc8, Folh1, Folr1, Fos, Fosl2, Foxg1, Foxo4, Foxred2, Frmd4b, Fsd1, Fst, Fus, Fut8, Fuz,
Fxyd1, Fyco1, Fzd3, G6pc3, Gabra1, Gabrb2, Gabrd, Gad1, Gadd45b, Gadd45gip1, Galnt11, Galnt6, Galntl6, Gap43, Gas2l2, Gas5, Gcdh, Gcnt4, Gdap2, Gdf10, Gdpd5, Gemin7, Gfra2, Gfra4, Gga1,
Ghitm, Gimap6, Gja1, Gjb1, Gjb2, Gjc2, Gjd2, Glrb, Glrx2, Glt8d2, Glul, Gmppa, Gna15, Gnai2, Gnao1, Gng10, Gng11, Gng3, Gng8, Gnptg, Golt1a, Gpaa1, Gpam, Gpc5, Gpcpd1,
Gpd1, Gpd2, Gpm6b, Gpr137, Gpr137c, Gpr153, Gpr158, Gpr27, Gpr6, Gpr62, Gpr83, Gpr85, Gprasp2, Gpx1, Gramd1a, Grb14, Grb2, Grhpr, Grk4, Grk6, Grm2, Grm3, Grm4, Grn, Gsg1l,
Gsk3b, Gspt2, Gstm2, Gtf2i, Gtf3c1, Gtpbp6, Gucy1a1, Guk1, Gxylt1, H2aj, Habp4, Hadha, Haghl, Hapln1, Hapln4, Hars2, Hbs1l, Hcls1, Hcn3, Hecw2, Herc6, Hexb, Hey1, Hhatl, Hhip,
Higd1a, Hip1r, Hipk3, Hipk4, Hjv, Hk1, Hlf, Hmces, Hmgb3, Hmgcr, Hnrnpd, Hnrnpm, Homer2, Hook2, Hook3, Hpca, Hpgd, Hpn, Hrc, Hrh2, Hsd17b7, Hspa14, Htr4, Htra2, Htt,
Iah1, Icam5, Idi1-ps1, Idnk, Ier3, Igfbp5, Igfn1, Igsf8, Igsf9b, Il12rb1, Il17rb, Il33, Ilkap, Imp3, Inf2, Ing4, Inhba, Insig1, Insyn2a, Ints1, Ints4, Ints7, Ip6k1, Ipcef1, Irf2bp1,
Irf7, Islr2, Itga9, Itgam, Itgb4, Itm2b, Itpka, Izumo4, Jade1, Jakmip1, Josd1, Josd2, Jsrp1, Kalrn, Kat5, Kat8, Kcna1, Kcna2, Kcnab1, Kcnab3, Kcnb1, Kcnb2, Kcnc1, Kcnc3, Kcne2,
Kcnh1, Kcnh4, Kcnh5, Kcnh7, Kcnip2, Kcnip3, Kcnj10, Kcnj13, Kcnj9, Kcnma1, Kcnq5, Kcp, Kctd1, Kctd15, Kctd16, Kctd6, Kdm7a, Keap1, Kif5c, Kiss1r, Kl, Klc4, Klf10, Klhl17, Klhl4,
Klhl5, Klk8, Kndc1, Kpna3, Kpnb1, Kptn, Kras, Krt20, Krt80, L1cam, L3mbtl3, Lamp5, Lamtor4, Laptm5, Large1, Lbp, Lcp1, Ldhb, Lefty2, Leng8, Letm2, Lgals8, Lgi2, Lgi3, Lgi4,
Lgr6, Limk2, Lingo1, Lipe, Lmbrd2, Lmtk3, Lonp1, Loxl2, Lpcat2, Lpgat1, Lrba, Lrrc10b, Lrrc32, Lrrc34, Lrrc42, Lrrc45, Lrriq1, Lrrn1, Lrrn3, Lrtm2, Lrwd1, Lsm12, Lsp1, Ltbp2, Ltbp4,
Luzp2, Ly6d, Ly6h, Lynx1, Lztfl1, Lztr1, Lzts2, Maco1, Macrod1, Maf1, Mag, Mal, Man1a2, Man1b1, Man2c1, Map2k2, Map3k10, Map3k14, Map3k3, Map4k1, Map4k4, Map6d1, Mapk1, Mapk10, Mapk12,
Mapk3, Mapk4, Mapk6, Mapk8, Mapk8ip1, Mapk8ip2, Mapk9, Marchf2, Marchf8, Marcks, Mas1, Mast1, Mat2b, Matk, Mchr1, Mdfic2, Med14, Med16, Med24, Medag, Megf11, Megf8, Mei1, Melk, Met,
Mettl26, Mfap3l, Mgat1, Mib2, Micos13, Mief2, Mif, Mif4gd, Miga2, Mindy1, Mindy2, Mknk2, Mmp17, Mocos, Mon1a, Morn4, Mosmo, Mov10, Mpnd, Mpp3, Mpzl2, Mrgpre, Mrpl38, Mrpl52, Mrps10,
Mrps12, Mrps24, Msantd1, Msantd2, Mslnl, Msmo1, Msrb2, Msto1, Mta3, Mtpn, Mturn, Mtus2, Mus81, Mvd, Mxd1, Mxra7, Mybpc3, Myh7, Myl4, Myl6b, Mylk3, Myo1h, Myo5c, Mysm1, Naa30,
Nacad, Naf1, Nagk, Nap1l1, Napa, Nat8l, Nbl1, Ncam1, Ncan, Nde1, Ndrg2, Ndrg3, Ndst3, Ndufa8, Ndufb9, Ndufc1, Necab2, Necab3, Nefh, Nefm, Nell1, Nenf, Neto2, Neu2, Nexn,
Nfe2l1, Nfe2l3, Nfx1, Ngef, Nhej1, Niban3, Nipal3, Nisch, Nlk, Nmbr, Nod1, Nol10, Nop53, Nop58, Nos1ap, Nphp1, Npr2, Nptn, Nptx2, Npy, Nr1h2, Nr4a2, Nrbp2, Nrcam, Nrg3,
Nrip3, Nrn1, Nrn1l, Nrxn3, Nsdhl, Nsg1, Nt5c, Nt5dc3, Ntm, Ntsr1, Nudcd1, Nudt13, Nudt9, Numa1, Nup133, Nup93, Nxnl1, Nyap1, Obscn, Ocel1, Odad2, Odf4, Olfm1, Olig1, Olig2,
Onecut2, Opcml, Oprd1, Orc2, Osbp, Osbpl8, Oscar, Osgep, Otof, Otop2, Otud3, Otud7b, Oxa1l, P2rx7, P3h2, P4ha3, Pabpn1, Pacsin1, Pacsin2, Pafah1b3, Pak1, Pak5, Pak6, Pald1, Palm,
Pamr1, Pank3, Pank4, Panx2, Papss1, Parp12, Parva, Paxip1, Pcbd2, Pcbp3, Pcbp4, Pccb, Pcdh10, Pcdh11x, Pcdh8, Pcdhac1, Pcdhb17, Pcdhga9, Pcdhgc5, Pced1a, Pck2, Pcp4, Pcsk2, Pcsk9, Pcyt1b,
Pde10a, Pde1b, Pde3b, Pde5a, Pde7b, Pde8a, Pde8b, Pdp1, Pdpk1, Pdpn, Pdyn, Pdzd8, Pdzrn4, Penk, Per3, Pex16, Pex5l, Pex6, Pfas, Pfpl, Pgr, Phc1, Phf1, Phkg1, Phtf2,
Pianp, Pigo, Pik3ca, Pik3cd, Pik3r3, Pip5k1b, Pitpna, Pitpnc1, Pitpnm1, Pja2, Pkd1l3, Pkd2, Pkd2l1, Pkn2, Pknox2, Pla2g7, Plcb1, Plcb4, Plcxd2, Plcz1, Pld1, Pld4, Plekha2, Plekhb1, Plekhm2,
Plekho1, Plekho2, Plk2, Plk5, Plod3, Plp1, Plpp2, Plpp3, Plppr2, Plppr3, Plscr3, Plxdc1, Plxna3, Plxnb3, Pmepa1, Pmp22, Pnkd, Pnma3, Pnpla6, Pofut1, Pofut4, Poln, Polr2a, Polr2m, Polr3a,
Pomt1, Pon2, Pou2f2, Ppargc1a, Ppargc1b, Ppfia4, Ppig, Ppm1l, Ppme1, Ppox, Ppp1cb, Ppp1r14a, Ppp1r16a, Ppp1r1a, Ppp1r1b, Ppp1r9a, Ppp3ca, Ppp3r1, Ppp4r4, Pradc1, Prcd, Prdm8, Prkar1b, Prkar2a, Prkca,
Prkcb, Prkn, Prmt2, Prmt8, Prpf40b, Prpsap1, Prrc2a, Prrg1, Prrt2, Prss16, Prss22, Prss23, Prxl2b, Psat1, Psip1, Psmd3, Psme1, Psors1c2, Ptcd1, Ptch1, Ptch2, Ptgfrn, Ptgr2, Ptgs2, Ptms,
Ptn, Ptov1, Ptpa, Ptpdc1, Ptpn6, Ptpn7, Ptprd, Ptprt, Pts, Puf60, Pusl1, Pxn, Qsox1, R3hdm1, Rab10, Rab1b, Rab24, Rab3c, Rab6b, Rab9b, Rabac1, Rabggta, Racgap1, Rack1, Ranbp2,
Rap1gds1, Rasal1, Rasd2, Rasgef1b, Rasgrf2, Rasgrp1, Rasl11b, Rassf3, Rbbp7, Rbfox1, Rbfox3, Rbl2, Rbm20, Rbm28, Rcan2, Rdx, Reep1, Reln, Rexo1, Rflnb, Rfx1, Rfx7, Rgl2, Rgs13, Rgs19,
Rgs20, Rgs4, Rgs7, Rgs7bp, Rgs8, Rgs9, Rgsl1, Rhbdd3, Rhbdl1, Rhobtb2, Rhoq, Ric8a, Rmnd5a, Rnase4, Rnaseh2c, Rnf112, Rnf115, Rnf123, Rnf135, Rnf139, Rnf151, Rnf215, Rnf43, Rngtt, Rnpep,
Romo1, Rph3a, Rpl13a, Rpl14, Rpl18, Rpl37rt, Rpl39, Rpl8, Rplp0, Rplp1rt, Rplp2-ps1, Rprm, Rps15, Rps19, Rps2, Rps20, Rps21, Rps26, Rps3, Rps5, Rps6kb2, Rps6kc1, Rps9, Rpusd3, Rragd,
Rspo1, Rsrp1, Rtl1, Rtn2, Rtn4r, Rtp4, Rufy1, Rundc3a, Rusc2, Ryr1, S100a13, S100b, S100pbp, S1pr1, Safb2, Sall2, Samd14, Samd8, Samhd1, Samm50, Sap30l, Sbf2, Sbk3, Sbno1, Sc5d,
Scamp1, Scap, Scaper, Scara5, Scart1, Scg2, Scg5, Scml4, Scn1a, Scn1b, Scn3b, Scn4b, Scrib, Scube1, Scyl2, Sdcbp2, Sdccag8, Sdf4, Sec14l1, Sec61a1, Sec63, Selenoi, Selenom, Selplg, Sema3f,
Sema4a, Sema5a, Sema6c, Sema7a, Senp2, Septin11, Septin3, Septin5, Septin7, Serpini1, Sertad1, Sesn2, Setd2, Sfmbt2, Sfrp1, Sfxn5, Sgcb, Sgtb, Sh3bgrl2, Sh3rf2, Sharpin, Shisa4, Shmt2, Shroom1, Shroom2,
Sik1, Sipa1l1, Sirt2, Sirt7, Skap2, Skil, Sla, Slc13a1, Slc16a1, Slc16a6, Slc16a7, Slc18b1, Slc1a2, Slc1a3, Slc1a6, Slc23a2, Slc23a3, Slc24a2, Slc24a4, Slc25a27, Slc25a38, Slc25a41, Slc26a11, Slc27a1, Slc28a1,
Slc2a5, Slc30a1, Slc31a1, Slc39a10, Slc44a2, Slc45a3, Slc4a11, Slc4a3, Slc4a4, Slc4a5, Slc6a1, Slc6a11, Slc6a15, Slc6a17, Slc6a3, Slc75a1, Slc7a11, Slco1c1, Slco2a1, Slit1, Slitrk5, Slitrk6, Slmap, Smarcd1, Smc2,
Smim10l2a, Smim41, Smyd5, Snai3, Snap25, Snapin, Snd1, Snhg3, Snrnp70, Snrpa, Snrpb, Sntb2, Snx11, Snx12, Snx15, Snx32, Socs4, Sorbs2, Sorcs3, Sparcl1, Spata32, Spats2, Spcs3, Spg7, Sphk2,
Spire2, Spo11, Spr, Spred3, Spty2d1, Sqle, Srebf1, Srrt, Srsf11, Srsf2, Srsf4, Srsf6, Srxn1, Ssc5d, Ssr1, Ssr4, Sstr1, St3gal5, St6galnac3, St6galnac6, St8sia1, St8sia2, Stac2, Stard4, Stard8,
Stat1, Stat6, Sting1, Stk16, Stk32c, Stk35, Stmn2, Stoml1, Stx16, Stx1b, Stxbp1, Stxbp5l, Stxbp6, Sugp1, Sun1, Sun2, Susd2, Sv2b, Sync, Syne1, Syngr3, Synj2bp, Synpo, Synpr, Syt1,
Syt11, Syt12, Syt2, Sytl1, Sytl5, Tacc2, Taf15, Taf1d, Tafa1, Tagln2, Tbc1d2, Tbc1d30, Tbc1d8, Tbc1d9b, Tbcb, Tbcc, Tbkbp1, Tbl1xr1, Tbl3, Tcap, Tcea2, Tcf12, Tcf19, Tcf7, Tef,
Tektl1, Telo2, Tenm4, Terf2ip, Tesk1, Tfap2d, Tfdp1, Tfpt, Tfr2, Tfrc, Them6, Tia1, Timp3, Tjp2, Tlcd4, Tm6sf1, Tm9sf4, Tmc3, Tmc6, Tmcc2, Tmcc3, Tmem119, Tmem121, Tmem127, Tmem128,
Tmem131l, Tmem132d, Tmem141, Tmem144, Tmem14a, Tmem150a, Tmem170b, Tmem177, Tmem184c, Tmem191, Tmem200c, Tmem210, Tmem232, Tmem47, Tmem64, Tmem72, Tmem80, Tmem97, Tmod1, Tmprss5, Tmprss6, Tmtc1, Tmx4, Tnfrsf10b, Tnk2,
Tnnc1, Tnnt1, Tns3, Tomm20, Tomm40l, Tonsl, Tppp, Tpr, Trappc14, Trem2, Treml1, Trim37, Trim44, Trim54, Trim59, Trir, Trmt9b, Trnau1ap, Tsc2, Tsnax, Tspan11, Tspan2, Tspan5, Tspan7, Tspan9,
Tspyl5, Ttc17, Ttc3, Ttc39b, Ttl, Ttll11, Ttll7, Ttpal, Ttr, Ttyh1, Tuba8, Tubb2a, Tusc1, Txnrd2, Tyk2, Tyro3, U2af2, Ubash3b, Ube2f, Ube2g1, Ube2n, Ubn2, Ubtf, Ubxn2a, Ubxn6,
Uchl1, Uck2, Uckl1, Ugcg, Unc13d, Unc93b1, Upb1, Urb2, Uros, Use1, Usp11, Usp2, Usp42, Usp46, Usp48, Uts2, Uxs1, Vamp1, Vamp2, Vav3, Vdac1, Vgll4, Vhl, Vill, Vim,
Vip, Vmp1, Vps35l, Vps51, Vps72, Vps8, Vsig2, Vsnl1, Wdr13, Wdr26, Wdr59, Wdr83, Wdsub1, Wfikkn1, Wfs1, Wif1, Wiz, Wnk4, Wnt10b, Wnt3, Wnt9a, Wrnip1, Wsb1, Wt1, Wwp1,
Xaf1, Ydjc, Yeats4, Ypel1, Ypel2, Ypel5, Ywhab, Ywhah, Ywhaz, Zbtb1, Zbtb37, Zbtb7b, Zbtb9, Zc3h7b, Zcchc12, Zcchc24, Zdhhc1, Zdhhc14, Zdhhc6, Zdhhc9, Zer1, Zfas1, Zfp57, Zfr2, Zfta,
Zfyve28, Zkscan1, Zmat4, Znhit1, Znrd2, Zranb1, Zswim5

Gene list: Differentially Expressed Genes In Cortex Of 6 Mon HD Q175 Mice Vs Q20 PMID26900923
Study: PMID:26900923
